Set: CRCGN017_MCF10A.TP53.M_24H:A06
Species: Homo sapiens
Database: Harmonizome dataset Carcinogenome Chemical Perturbation Carcinogenicity Signatures
Description: DMSO perturbation at 24 h in MCF10A.TP53.M (Carcinogenome)
Set type: small molecule perturbation
Association: gene-small molecule perturbation associations by differential expression of gene following small molecule perturbation
Measurement: gene expression by L1000 assay

Increased expression (18):
MAPKAPK5, CASP2, KIF5C, BAD, EIF2S3, MTA2, NUTF2, RBBP5, SSR3, TSPAN6, KMT5A, EIF5AL1, HNRNPL, MDM4, COQ8A, CEBPD, DFFA, STT3A

Decreased expression (4):
- KRT14 (keratin 14)
- HMG20B (high mobility group 20B)
- DCK (deoxycytidine kinase)
- ALDH7A1 (aldehyde dehydrogenase 7 family member A1)
